# LJP006 HS578T 3H-geldanamycin-10

Organism: Homo sapiens
Source: Enrichr library LINCS L1000 Chem Pert
Set type: genes differentially expressed after treatment with a drug or compound
Resource: https://clue.io/

Up-regulated or higher (63):
- HSPA5 (heat shock protein family A (Hsp70) member 5)
- BAG3 (BAG cochaperone 3)
- ATF4 (activating transcription factor 4)
- DYRK3 (dual specificity tyrosine phosphorylation regulated kinase 3)
- ASNS (asparagine synthetase (glutamine-hydrolyzing))
- CEBPG (CCAAT enhancer binding protein gamma)
- VEGFA (vascular endothelial growth factor A)
- IGHD (immunoglobulin heavy constant delta)
- SPATS2L (spermatogenesis associated serine rich 2 like)
- CHORDC1 (cysteine and histidine rich domain containing 1)
- DDIT3 (DNA damage inducible transcript 3)
- IFRD1 (interferon related developmental regulator 1)
- XBP1 (X-box binding protein 1)
- HSPA13 (heat shock protein family A (Hsp70) member 13)
- DNAJB1 (DnaJ heat shock protein family (Hsp40) member B1)
- TRIB3 (tribbles pseudokinase 3)
- CREB1 (cAMP responsive element binding protein 1)
- BHLHE40 (basic helix-loop-helix family member e40)
- WARS1 (tryptophanyl-tRNA synthetase 1)
- PPP1R15A (protein phosphatase 1 regulatory subunit 15A)
- S100A2 (S100 calcium binding protein A2)
- HSPA1A (heat shock protein family A (Hsp70) member 1A)
- GPX3 (glutathione peroxidase 3)
- RAD9A (RAD9 checkpoint clamp component A)
- KRT4 (keratin 4)
- CD24 (CD24 molecule)
- NFIL3 (nuclear factor, interleukin 3 regulated)
- PMAIP1 (phorbol-12-myristate-13-acetate-induced protein 1)
- HSPA6 (heat shock protein family A (Hsp70) member 6)
- MARCHF6 (membrane associated ring-CH-type finger 6)
- DDIT4 (DNA damage inducible transcript 4)
- CRYAB (crystallin alpha B)
- TSC22D3 (TSC22 domain family member 3)
- DNAJB9 (DnaJ heat shock protein family (Hsp40) member B9)
- DEFB1 (defensin beta 1)
- CRELD2 (CRELD disulfide isomerase 2)
- SCGB1A1 (secretoglobin family 1A member 1)
- HLA-DQA1 (major histocompatibility complex, class II, DQ alpha 1)
- TNNC1 (troponin C1, slow skeletal and cardiac type)
- MS4A3 (membrane spanning 4-domains A3)
- EIF2AK3 (eukaryotic translation initiation factor 2 alpha kinase 3)
- SIK1 (salt inducible kinase 1)
- CPA3 (carboxypeptidase A3)
- CHAC1 (ChaC glutathione specific gamma-glutamylcyclotransferase 1)
- NRIP1 (nuclear receptor interacting protein 1)
- ME1 (malic enzyme 1)
- HSPH1 (heat shock protein family H (Hsp110) member 1)
- RGS2 (regulator of G protein signaling 2)
- FKBP11 (FKBP prolyl isomerase 11)
- SRSF7 (serine and arginine rich splicing factor 7)
- STC2 (stanniocalcin 2)
- IGKV3-20 (immunoglobulin kappa variable 3-20)
- TTN (titin)
- HERPUD1 (homocysteine inducible ER protein with ubiquitin like domain 1)
- HMOX1 (heme oxygenase 1)
- RPL10 (ribosomal protein L10)
- IGKV1-5 (immunoglobulin kappa variable 1-5)
- NR4A2 (nuclear receptor subfamily 4 group A member 2)
- CDC42 (cell division cycle 42)
- NIBAN1 (niban apoptosis regulator 1)
- JMJD6 (jumonji domain containing 6, arginine demethylase and lysine hydroxylase)
- HSPA8 (heat shock protein family A (Hsp70) member 8)
- NUPR1 (nuclear protein 1, transcriptional regulator)

Down-regulated or lower (23):
AREG, BST2, CXCL14, DCLK1, ESR1, FGFR2, FOSL1, GAD1, GRAMD1C, GSTM3, HES1, KYNU, MAP7, MT1F, MT1H, MT1X, NT5E, NTRK2, SFRP1, SPON1, TFF1, TIPARP, TKTL1
